Edrophonium
Homo sapiens, Enrichr library LINCS L1000 Chem Pert Consensus Sigs

Set type: genes differentially expressed after treatment with a drug or compound
Resource: https://maayanlab.cloud/sigcom-lincs/#/Download

Up-regulated or higher (246):
ACADSB, ACOT7, ACTN4, ADAMTS1, ADH1B, ADRB2, AGRN, AK4, AKAP12, AKAP7, ALCAM, ALDH1A2, ALDH1A3, ALDH5A1, ALG6, AMIGO2, AMMECR1, ANPEP, ANXA1, AP1S2, APLP2, APOBEC3B, ARF6, ARHGAP26, ARHGAP32,
ATP6V0E2, BIK, BRD2, BUB3, BZW2, C2CD5, CALB1, CANT1, CAPRIN2, CASP2, CCL2, CCN3, CCNB1, CCR2, CD200, CD74, CD9, CD96, CDC20, CDH2, CDK14, CEP57, CHCHD7, CHGB, CHL1,
CHRDL1, CILP, CLIC4, CNIH3, CNOT4, COL14A1, COL21A1, COMMD8, COPS7A, CST3, CSTA, CTSC, CTSW, CTSZ, CX3CR1, CXCL1, CXCL2, CXCL5, CYBA, CYCS, DCK, DCLK1, DEPTOR, DMD, DPYD,
DPYSL2, EFR3A, EHD3, EIF5A, EPN2, ERAP1, ETNK1, ETV5, FABP5, FAM3C, FASTKD5, FGF13, FLNA, FMO1, FXYD3, FYB1, G3BP1, GAS1, GNAQ, GPNMB, GSTA1, GYPC, HACD2, HDAC9, HERC6,
HGF, HLA-DRB1, HNRNPL, HOXC6, HS2ST1, HS3ST1, HSD11B1, IARS2, IFI16, IFIT1, IGFBP2, IL6R, IL7, IMPA1, INA, INPP5F, ITGA4, ITM2A, JAG1, KAT2B, KCNS3, KRAS, KRT14, KRT15, KRT19,
KRT6A, KRT6B, LAMP5, LGR5, LY6E, LYN, MAGEA12, MAGEA3, MAGEA6, MAGED1, MBP, ME2, MEX3C, MFHAS1, MLF2, MUC16, MYBL1, NAP1L3, NCALD, NLGN4X, NPTN, NSMAF, OAT, OGN, OVGP1,
PAQR3, PCTP, PDLIM4, PHB2, PHTF2, PID1, PLAT, PLCB1, PLEKHA5, PLEKHJ1, PLXNA1, PMP22, PRKCB, PRKCQ, PRODH, PRPS2, PRSS12, PTGER4, PTGIS, PTGS2, PTN, PTPRE, PTPRN2, PUF60, PVALB,
PYROXD1, RAMP1, RBM3, RBP1, RCAN1, RECQL, RGS4, RIMBP2, ROBO1, RRM2, RRS1, S100A2, SCAND1, SCG2, SCN3A, SEMA3C, SFRP1, SHC1, SLC20A1, SLC25A1, SLC4A4, SLIT2, SMC1A, SMS, SMYD2,
SNAP25, SPAG6, SPDEF, SPON2, SPRR1B, SPRR3, SQOR, SRPX, ST3GAL6, ST8SIA1, STAR, STK10, SYBU, SYNE1, TFPT, TGFA, THBS2, TMEM131, TMEM14A, TMX1, TMX4, TNFAIP3, TNFRSF1A, TOB1, TOR1A,
TOX, TP63, TPBG, TPI1, TRA2A, TRIB2, TRIM22, TSNAX, TSPAN7, TSPOAP1, TUBB2A, UBE2S, VAV3, VCAM1, VSNL1, WSB2, WT1, YWHAZ, ZEB2, ZMAT3, ZNF512B

Down-regulated or lower (248):
ALOX5AP, DOCK9, FSTL1, CEACAM1, NEBL, C1QA, RGCC, AKR1C2, SLC2A10, HDDC2, CP, GNAS, STC2, TLE2, LBP, SOD2, HBB, IL32, RND3, SCYL3, NOTCH2NLA, JMJD6, BPI, CD163, PELI1,
ATP9A, MAMLD1, STUB1, STK38, WWC1, USP7, LTF, TTC39A, SLC2A5, CBS, NOX1, DNAJA3, CRP, MAP7, AQP1, CLC, HEBP2, APOC1, CHIT1, SLC12A7, HACD3, CSRP1, FTH1, IVNS1ABP, HBD,
ZNF165, IQCK, LCN2, CEACAM6, LRRN3, PCP4, ID3, NXN, NUPR1, ID1, ABAT, MPZL2, ELOB, PRSS8, GABRE, RBPJ, PRDX1, CDV3, TRAPPC3, ARMCX6, DTX4, TKT, CHMP4A, TG, ADK,
SPRY1, MLLT3, SC5D, PLIN2, CKB, PSMB1, MECOM, TALDO1, S100A12, CCDC86, PLIN1, SAMSN1, DUOX2, ADGRA3, ALOX5, CD14, AGT, AREG, PLAAT3, DNAJC7, SEC14L1, AGR2, LAMB1, HOPX, KIF1B,
GTF2IRD1, AKR1C1, MFAP2, G6PD, UCHL1, CEACAM8, PLA2G2A, LIMCH1, UBR4, ABCC3, TJP2, ADIPOQ, IFI30, BSPRY, CDC42BPB, ATP1A2, RNASE3, CD52, ADGRG6, TFF1, IFRD1, ECM1, ZDHHC4, WFDC1, CD55,
NXPE4, GPX3, EPHB2, FAM107A, SORT1, CAMK2N1, WIPI1, FSTL3, CDA, MALL, HK2, SLC16A6, ANXA3, CCL4, GSTM3, GCNT3, RHOBTB3, ABLIM1, INHBB, NUP85, SOWAHC, NBPF10, GATAD1, LPL, FZD5,
EPB41L4B, STX3, NAMPT, CRYAB, PLPP3, BEX4, PPARG, AZGP1, CASP10, ABHD4, PAFAH1B1, CCND2, DYNLT1, MGLL, GOLGA4, TMBIM1, KRT20, CAPG, IFT57, EIF2S2, HSPB8, DLD, CHI3L1, C1QB, ARG1,
CHPT1, CREM, CPE, S100P, VNN1, NYNRIN, HSPA6, PGF, VWF, CDC34, PLPP2, WAPL, SLC26A3, CIDEC, GJA1, CXCL10, PLOD2, MIOS, ZEB1, PFKFB3, CLDN4, CLIC3, TSPAN15, PGD, VSIG4,
HILPDA, SLN, TRIP6, NT5C2, SLPI, ZBED2, IGSF1, CHD7, WASHC4, TSHR, NGRN, SAMD4A, AKR1C3, C3AR1, FCGBP, BASP1, RAB5IF, DACH1, GAL, BEX3, STX12, TSKU, RTN2, DNM1L, HMOX1,
SLC38A1, NNMT, NOP10, DDIT3, IL13RA2, TCEAL9, MRPS16, SYT17, SLCO4A1, DEFA4, LRP4, ICAM2, PRG2, RBP4, SCD, IGF2BP3, ECHDC2, LMO3, SPINK2, NINJ1, GMFG, SLC1A3, HERPUD1
